Organism: Homo sapiens
Source: CM4AI KOLF21J CRISPRi Gene Perturbation Atlas, Harmonizome

Up-regulated genes (239):
MYOM3, USP9X, LRRC8C, ITGB1BP2, CD48, ADA2, EFHB, KLRF1, TMEM144, TWIST1, STOML2, GLB1L, DMTN, TUBA8, CYP27B1, CHRNA7, NMUR2, APOC2, SLC12A3, RAD9B, ISM2, ZNF703, TMEM86A, PCDHB6, MSANTD3,
DNASE2B, ENPP7, ZNF541, CERKL, SBK2, OSTN, ZC3H11D, PASD1, LIME1, MYO1A, PDE6C, AKAP6, IRAK3, GLB1L2, ERO1A, NUTM2D, TRPM8, SFTA2, CD177, CAPS, FAM221B, OR6J1, SERPINI2, STON2, GJA9,
SUB1, UPK3A, COL9A3, CAV1, PRKACA, IGFBP4, TMEM151A, THSD8, TBXA2R, HIGD2B, HMGCS2, BNC1, CACNG7, SMUG1, ENPEP, ODF2, MUC22, CYP4Z1, MAPK15, ARPC1A, ITGB8, CXCR6, USP11, BTBD3, EXTL1,
SKOR1, IL36R, N4BP2L1, CHCT1, ERVV-1, UTS2, NDST4, OR56B4, ZC3H12D, CALHM5, PEX7, SELE, DDI1, EGFLAM, CA5A, CCT8, C2orf72, ASAH2, SIGLEC11, ATP6V1G2, RAB9A, AADACL3, RFX3, EBI3, LCP1,
LYPLA1, LMAN1, HCST, PCDHB13, PTK6, AMMECR1, ZFP92, KLHL6, GNAT3, ACKR3, CD96, PBDC1, FGF20, YWHAH, TRARG1, LRRIQ3, MSRB2, SMARCAD1, SCARF1, MPIG6B, FDPS, NPNT, SBSN, C5AR2, BTC,
GLYATL1B, RASGRF1, TMEM213, ZC3H8, GIP, KCNH3, KCNH5, TAFA3, RGCC, NPIPB15, DEPP1, NOXO1, COPA, CCDC187, PADI4, RPL27, SMIM31, HJV, MAEL, FBP1, CPLX1, SLC2A2, NPIPA2, EEA1, CORO6,
DPH1, FAM162B, PTGDS, POTEI, IZUMO4, MYORG, LARP4, SIAH2, ZNF491, IRX5, ARHGAP15, ACSM5, MAMLD1, CST11, NOTCH4, TAF7L, CD52, IL1B, TBX20, IGFBP5, DUOXA1, RETREG3, HTR6, METTL6, PLB1,
PPP1R14C, FGF9, ADAM8, CDV3, TMEM171, RHOXF2, SLC6A3, CLDN22, CES4A, NEUROG3, SMC1B, PCDHA3, TPPP2, MYO7A, CD53, P2RX3, DBNDD2, TRIM14, CCR8, TMEM272, MAP3K6, HCAR1, UBB, PRRC1, BPIFB1,
PHF24, SYTL5, BARX1, CRYGN, HAP1, UAP1, DEFB134, CLIC2, FERRY3, CLXN, EBLN1, PARP10, SAMD14, ITGAD, PTGFR, HBA2, OVOL1, NRN1, TMEM132C, CASQ2, CREB3L3, FAM209B, PNLIPRP2, ZNF461, CLUL1,
FAM177B, SPP2, JOSD1, ACER1, NOX3, LGALS14, ADAD2, SPEGNB, KCNJ4, HAPSTR2, CTSS, PLK5, IFT88, CNTF

Silenced gene: FAHD2A
